Gene list: TFAP2A
Species: Homo sapiens
Database: Harmonizome dataset CM4AI KOLF21J CRISPRi Gene Perturbation Atlas
Description: transcription factor AP-2 alpha (activating enhancer binding protein 2 alpha). The protein encoded by this gene is a transcription factor that binds the consensus sequence 5'-GCCNNNGGC-3'. The encoded protein functions as either a homodimer or as a heterodimer with similar family members. This protein activates the transcription of some genes while inhibiting the transcription of others. Defects in this gene are a cause of branchiooculofacial syndrome (BOFS). Three transcript variants encoding different isoforms have been found for this gene.[provided by RefSeq, Dec 2009] (NCBI Entrez Gene Database, 7020)
Set type: gene perturbation
Association: gene-gene perturbation associations by differential expression of gene A following perturbation of gene B
Measurement: gene expression by RNA-seq

Increased expression (227):
FOLR1, ZNF560, GJB4, SLC22A13, LYVE1, FETUB, C6orf58, OLIG1, SIGLEC1, SIGLEC9, NRAP, SSTR1, TM4SF1, SCN2B, SDR9C7, CD19, CD14, PDIA2, MGAM2, PRSS41, EPPIN, DGAT2L6, SPINT3, SLC39A4, PCDHGA12,
CYP4B1, DSPP, MAFA, CD22, CD33, ZC3H11B, PASD1, NLRP8, FAM9B, MPL, KRT78, STRA8, THRSP, BAAT, GUCY2D, C3orf22, CLEC5A, DLX4, GNRHR, LBX2, NLRP5, GPR75, DRC5, TCERG1L, C20orf202,
PIRT, WNT16, DOK2, FCMR, GPR37L1, ABCA9, SYT15, ST6GALNAC1, MCHR2, UNC93A, CIMIP4, NOTCH2NLB, LOC124902436, CALHM4, TEX13C, CBY2, ELOA2, ERFE, BNIP5, WDR93, ASIC3, MAGEB1, LGALS7B, ARL5C, OR2A1,
DNMT3L, GUCA1C, MS4A6E, NTRK1, PIGZ, NXPE2, AKR1D1, C1QTNF9, LGSN, NPIPB7, GPR85, OR10AG1, GTSF1, SAA1, UTS2, TSPO2, SLC12A3, NDRG1, ZNF396, FSHR, NR5A1, WFDC9, WFDC8, CTAGE9, GPR12,
CERS3, CD28, ALDH3B1, SUPT20HL2, SHOX2, DCT, CLIC5, CH25H, KCNK4, TPSAB1, EBF2, CABP7, ADAM2, SERINC4, CFAP47, CALR3, MYL10, HTR1B, PLA2G12B, HK3, SIGLEC16, IL1B, VWA3A, MUC13, P2RY13,
DRD2, SPHKAP, NKX6-1, PAGE4, NPBWR1, TREH, LGALS12, OR14A2, TBC1D26, C9orf57, ACKR2, DDX4, DMTN, ROM1, GJC2, PXT1, DSG3, FGF10, LRRC74A, TRPM1, GOLGA8K, EFCAB9, CIB3, SERPINB5, GPR150,
ZP2, FOSB, CAPSL, IHH, KRTAP10-6, CA9, TMEM187, MMRN2, KCNH6, SMCO4, VAV2, GTF2H1, WDR77, B4GALT5, ADAM19, COPB2, PCMTD2, IGSF10, SMOC2, CDC37L1, SSH2, ZNF365, ZC3H12C, PIGT, SAMD3,
EFCAB13, LRRC3, PPCS, PSRC1, RIT1, AZI2, TRPC7, TDRD1, ZFP90, TSSK3, RSRC2, RGMA, TMUB1, TEKT5, LRP5, RGS5, GPAM, GPT2, SNX1, ZNF320, UBXN2B, PWWP2B, UFSP2, GLI2, OTOF,
DNAH10, TRIM17, LRRC61, CIROZ, DNAH12, TOMM70, RAB3GAP1, UBE2G2, SLC25A25, POLN, ENSA, GFM1, LRP2BP, ATF4, CATSPERE, RPS17, LMNB2, KIFAP3, BLM, KIF16B, SPOUT1, PUS1, MGMT, CTDNEP1, MBD6,
SLC8A1, CD200

Decreased expression (131):
- ZNF764 (zinc finger protein 764)
- PLGLB1 (plasminogen like B1)
- TBC1D28 (TBC1 domain family member 28)
- ABHD1 (abhydrolase domain containing 1)
- TOPAZ1 (testis and ovary specific TOPAZ 1)
- TSGA10IP (testis specific 10 interacting protein)
- CASS4 (Cas scaffold protein family member 4)
- CPO (carboxypeptidase O)
- FAM240C (family with sequence similarity 240 member C)
- C3orf80 (chromosome 3 open reading frame 80)
- PCDHGB6 (protocadherin gamma subfamily B, 6)
- MEOX2 (mesenchyme homeobox 2)
- TNFRSF13B (TNF receptor superfamily member 13B)
- SCG2 (secretogranin II)
- ELMOD3 (ELMO domain containing 3)
- EBI3 (Epstein-Barr virus induced 3)
- FXYD2 (FXYD domain containing ion transport regulator 2)
- MROH6 (maestro heat like repeat family member 6)
- KHDC3L (KH domain containing 3 like, subcortical maternal complex member)
- MSANTD1 (Myb/SANT DNA binding domain containing 1)
- TNS4 (tensin 4)
- PIK3R6 (phosphoinositide-3-kinase regulatory subunit 6)
- CD86 (CD86 molecule)
- SULT1C4 (sulfotransferase family 1C member 4)
- TNFRSF6B (TNF receptor superfamily member 6b)
- TMEM231 (transmembrane protein 231)
- HSPB6 (heat shock protein family B (small) member 6)
- ZNF70 (zinc finger protein 70)
- GRAMD2A (GRAM domain containing 2A)
- ABCB5 (ATP binding cassette subfamily B member 5)
- CABCOCO1 (ciliary associated calcium binding coiled-coil 1)
- TEKTIP1 (tektin bundle interacting protein 1)
- SOSTDC1 (sclerostin domain containing 1)
- NCR1 (natural cytotoxicity triggering receptor 1)
- CFAP206 (cilia and flagella associated protein 206)
- IHO1 (interactor of HORMAD1 1)
- SPMIP3 (sperm microtubule inner protein 3)
- TM4SF19 (transmembrane 4 L six family member 19)
- EVI2A (ecotropic viral integration site 2A)
- MDGA1 (MAM domain containing glycosylphosphatidylinositol anchor 1)
- PLCZ1 (phospholipase C zeta 1)
- GCSAM (germinal center associated signaling and motility)
- BAHCC1 (BAH domain and coiled-coil containing 1)
- PPP1R14C (protein phosphatase 1 regulatory inhibitor subunit 14C)
- ABCC11 (ATP binding cassette subfamily C member 11)
- DUSP8 (dual specificity phosphatase 8)
- PLET1 (placenta expressed transcript 1)
- UBE2QL1 (ubiquitin conjugating enzyme E2 QL1)
- HAL (histidine ammonia-lyase)
- ARG1 (arginase 1)
- TEFM (transcription elongation factor, mitochondrial)
- ENDOD1 (endonuclease domain containing 1)
- STK31 (serine/threonine kinase 31)
- SAP30BP (SAP30 binding protein)
- PDZK1 (PDZ domain containing 1)
- AIP (AHR interacting HSP90 co-chaperone)
- TRIP6 (thyroid hormone receptor interactor 6)
- HYAL3 (hyaluronidase 3)
- DCTPP1 (dCTP pyrophosphatase 1)
- EXOSC1 (exosome component 1)
- XKR6 (XK related 6)
- CHMP5 (charged multivesicular body protein 5)
- TMEM45A (transmembrane protein 45A)
- PAMR1 (peptidase domain containing associated with muscle regeneration 1)
- TTC33 (tetratricopeptide repeat domain 33)
- PCDHA10 (protocadherin alpha 10)
- SENP3 (SUMO specific peptidase 3)
- MLXIPL (MLX interacting protein like)
- TGFB1 (transforming growth factor beta 1)
- CD47 (CD47 molecule)
- CASP7 (caspase 7)
- TRIM58 (tripartite motif containing 58)
- ANXA9 (annexin A9)
- B3GALT6 (beta-1,3-galactosyltransferase 6)
- FTSJ3 (FtsJ RNA 2'-O-methyltransferase 3)
- MZT1 (mitotic spindle organizing protein 1)
- ARID5A (AT-rich interaction domain 5A)
- ZNF823 (zinc finger protein 823)
- COL2A1 (collagen type II alpha 1 chain)
- CHCHD10 (coiled-coil-helix-coiled-coil-helix domain containing 10)
- PAQR5 (progestin and adipoQ receptor family member 5)
- EMC1 (ER membrane protein complex subunit 1)
- MARCHF9 (membrane associated ring-CH-type finger 9)
- HAUS7 (HAUS augmin like complex subunit 7)
- C6orf120 (chromosome 6 open reading frame 120)
- PIGH (phosphatidylinositol glycan anchor biosynthesis class H)
- ROBO1 (roundabout guidance receptor 1)
- SCARF2 (scavenger receptor class F member 2)
- AP1B1 (adaptor related protein complex 1 subunit beta 1)
- ELFN1 (extracellular leucine rich repeat and fibronectin type III domain containing 1)
- H4C11 (H4 clustered histone 11)
- LCAT (lecithin-cholesterol acyltransferase)
- TSLP (thymic stromal lymphopoietin)
- GNRH1 (gonadotropin releasing hormone 1)
- ZCWPW2 (zinc finger CW-type and PWWP domain containing 2)
- GTF2B (general transcription factor IIB)
- DTYMK (deoxythymidylate kinase)
- ARHGAP30 (Rho GTPase activating protein 30)
- ZNF165 (zinc finger protein 165)
- NLRP10 (NLR family pyrin domain containing 10)
- NXPH1 (neurexophilin 1)
- IFFO1 (intermediate filament family orphan 1)
- CNTN3 (contactin 3)
- POU3F1 (POU class 3 homeobox 1)
- ZNF547 (zinc finger protein 547)
- LTC4S (leukotriene C4 synthase)
- OR2A14 (olfactory receptor family 2 subfamily A member 14)
- ZNF790 (zinc finger protein 790)
- UBE3C (ubiquitin protein ligase E3C)
- FLRT1 (fibronectin leucine rich transmembrane protein 1)
- LHX4 (LIM homeobox 4)
- TRIM38 (tripartite motif containing 38)
- IQUB (IQ motif and ubiquitin domain containing)
- WDR6 (WD repeat domain 6)
- H4C9 (H4 clustered histone 9)
- NKAP (NFKB activating protein)
- C2 (complement C2)
- NBPF12 (NBPF member 12)
- TMX3 (thioredoxin related transmembrane protein 3)
- CMTM8 (CKLF like MARVEL transmembrane domain containing 8)
- CNTNAP1 (contactin associated protein 1)
- ATP8B2 (ATPase phospholipid transporting 8B2)
- ABCA1 (ATP binding cassette subfamily A member 1)
- TRANK1 (tetratricopeptide repeat and ankyrin repeat containing 1)
- CHRNA5 (cholinergic receptor nicotinic alpha 5 subunit)
- NDUFA7 (NADH:ubiquinone oxidoreductase subunit A7)
- GTF2H5 (general transcription factor IIH subunit 5)
- GOLPH3L (golgi phosphoprotein 3 like)
- RNF19B (ring finger protein 19B)
- PIAS3 (protein inhibitor of activated STAT 3)
- SLC39A14 (solute carrier family 39 member 14)
